Organism: Homo sapiens
Source: Harmonizome dataset CMAP Signatures of Differentially Expressed Genes for Small Molecules
Set type: small molecule perturbation
Association: gene-small molecule associations by differential expression of gene following small molecule perturbation
Measurement: gene expression by microarray

Increased expression (97):
ABCF2, ADM, AMH, APOE, ARC, ARR3, ATF3, BTBD18, BTG2, CBX4, CCN1, CCN2, CD14, CDA, CDKN1A, CEL, CHRNB3, CLN8, CPNE7, CXCR4, DDIT3, DDN, DDX3X, DLX2, DUSP1,
EGR1, ELN, EN2, ENC1, ETS2, FASTKD4, FOS, FOSB, FOSL1, GADD45A, GADD45B, GPR3, H2AJ, H3-3B, H3C2, HBEGF, HYMAI, ID1, ID2, IER5, IL11, JMJD6, JUN, JUNB, KCNJ14,
LEFTY1, LEFTY2, LIF, LOC157562, MADCAM1, MAFB, MAFF, MIR22HG, MR1, MSX1, NHLH2, NKX2-5, NR4A2, PABPN1, PGF, PLK3, PMAIP1, POU3F1, PYGM, RAB33A, RASL11B, RER1, RFPL3S, RGCC, RGS2,
RRAD, RSL1D1, RSRP1, S100A11, SAT1, SERPINB5, SERPINE1, SERPINF1, SFN, SGK1, SLC30A1, SLC6A8, SNAI1, SOCS1, SOX9, TACSTD2, TAOK2, TBL2, TLE4, UCN, ZNF750, ZNF778

Decreased expression (100):
- USP6NL (USP6 N-terminal like)
- TAF5 (TATA-box binding protein associated factor 5)
- KIF20B (kinesin family member 20B)
- ZCCHC2 (zinc finger CCHC-type containing 2)
- RLF (RLF zinc finger)
- SINHCAF (SIN3-HDAC complex associated factor)
- MSL2 (MSL complex subunit 2)
- GIGYF2 (GRB10 interacting GYF protein 2)
- EPHA4 (EPH receptor A4)
- ELF1 (E74 like ETS transcription factor 1)
- CHD1 (chromodomain helicase DNA binding protein 1)
- ZNF443 (zinc finger protein 443)
- UVRAG (UV radiation resistance associated)
- OSBPL11 (oxysterol binding protein like 11)
- BMPR1A (bone morphogenetic protein receptor type 1A)
- LEMD3 (LEM domain containing 3)
- ACVR1 (activin A receptor type 1)
- FOXK2 (forkhead box K2)
- PALS1 (protein associated with LIN7 1, MAGUK p55 family member)
- ADNP (activity dependent neuroprotector homeobox)
- PPAN (peter pan homolog)
- ZBTB10 (zinc finger and BTB domain containing 10)
- NUP153 (nucleoporin 153)
- NSUN3 (NOP2/Sun RNA methyltransferase 3)
- RAPGEF6 (Rap guanine nucleotide exchange factor 6)
- KIAA0232 (KIAA0232)
- ARID5B (AT-rich interaction domain 5B)
- RNF111 (ring finger protein 111)
- PIKFYVE (phosphoinositide kinase, FYVE-type zinc finger containing)
- REV3L (REV3 like, DNA directed polymerase zeta catalytic subunit)
- JARID2 (jumonji and AT-rich interaction domain containing 2)
- PRR15L (proline rich 15 like)
- ZBED5 (zinc finger BED-type containing 5)
- MAP4K3 (mitogen-activated protein kinase kinase kinase kinase 3)
- STAM (signal transducing adaptor molecule)
- VANGL1 (VANGL planar cell polarity protein 1)
- SCAF8 (SR-related CTD associated factor 8)
- ZNHIT6 (zinc finger HIT-type containing 6)
- NFE2L2 (NFE2 like bZIP transcription factor 2)
- POLD3 (DNA polymerase delta 3, accessory subunit)
- CDYL (chromodomain Y like)
- NRIP1 (nuclear receptor interacting protein 1)
- NCK1 (NCK adaptor protein 1)
- CSTF1 (cleavage stimulation factor subunit 1)
- ARL4A (ARF like GTPase 4A)
- ZZZ3 (zinc finger ZZ-type containing 3)
- CTCF (CCCTC-binding factor)
- BUB1B (BUB1 mitotic checkpoint serine/threonine kinase B)
- ST3GAL1 (ST3 beta-galactoside alpha-2,3-sialyltransferase 1)
- HJURP (Holliday junction recognition protein)
- TTK (TTK protein kinase)
- GPALPP1 (GPALPP motifs containing 1)
- PHF21A (PHD finger protein 21A)
- ARHGAP12 (Rho GTPase activating protein 12)
- RCL1 (RNA terminal phosphate cyclase like 1)
- GRHL2 (grainyhead like transcription factor 2)
- MRTFB (myocardin related transcription factor B)
- DDX10 (DEAD-box helicase 10)
- WDR44 (WD repeat domain 44)
- E2F6 (E2F transcription factor 6)
- NDC80 (NDC80 kinetochore complex component)
- TBK1 (TANK binding kinase 1)
- PPWD1 (peptidylprolyl isomerase domain and WD repeat containing 1)
- EFNA4 (ephrin A4)
- TUT7 (terminal uridylyl transferase 7)
- DUSP11 (dual specificity phosphatase 11)
- ZC3H4 (zinc finger CCCH-type containing 4)
- CHST15 (carbohydrate sulfotransferase 15)
- ARMCX5 (armadillo repeat containing X-linked 5)
- MGA (MAX dimerization protein MGA)
- SETX (senataxin)
- RBM7 (RNA binding motif protein 7)
- TOGARAM1 (TOG array regulator of axonemal microtubules 1)
- TMEM131L (transmembrane 131 like)
- BANP (BTG3 associated nuclear protein)
- SEC24B (SEC24 homolog B, COPII component)
- KIN (Kin17 DNA and RNA binding protein)
- ZHX2 (zinc fingers and homeoboxes 2)
- TYW2 (tRNA wybutosine-synthesizing protein 2)
- AMIGO2 (adhesion molecule with Ig like domain 2)
- RASGRP1 (RAS guanyl releasing protein 1)
- ASPM (assembly factor for spindle microtubules)
- SETD5 (SET domain containing 5)
- IRS1 (insulin receptor substrate 1)
- TRIM32 (tripartite motif containing 32)
- ZNF143 (zinc finger protein 143)
- KIF11 (kinesin family member 11)
- PUM1 (pumilio RNA binding family member 1)
- PUM2 (pumilio RNA binding family member 2)
- BRINP3 (BMP/retinoic acid inducible neural specific 3)
- TROAP (trophinin associated protein)
- GIN1 (gypsy retrotransposon integrase 1)
- CENPE (centromere protein E)
- GOLPH3 (golgi phosphoprotein 3)
- TGS1 (trimethylguanosine synthase 1)
- KDM3A (lysine demethylase 3A)
- BTAF1 (B-TFIID TATA-box binding protein associated factor 1)
- ZNF84 (zinc finger protein 84)
- QRICH1 (glutamine rich 1)
- ERCC6L (ERCC excision repair 6 like DNA helicase)

Set: camptothecin-3887
